CRCGN016_MCF10A.WT.HP_24H:H23
Homo sapiens, Harmonizome dataset Carcinogenome Chemical Perturbation Carcinogenicity Signatures

2,2-bis(bromomethyl)-1,3-pro?panediol, technical grade 34.02 um perturbation at 24 h in MCF10A.WT.HP (Carcinogenome)

Set type: small molecule perturbation
Association: gene-small molecule perturbation associations by differential expression of gene following small molecule perturbation
Measurement: gene expression by L1000 assay

Increased expression (25):
- ACAA1 (acetyl-CoA acyltransferase 1)
- COMP (cartilage oligomeric matrix protein)
- CLNS1A (chloride nucleotide-sensitive channel 1A)
- RSF1 (remodeling and spacing factor 1)
- EMSY (EMSY transcriptional repressor, BRCA2 interacting)
- SNX11 (sorting nexin 11)
- IGHMBP2 (immunoglobulin mu DNA binding protein 2)
- PRKCH (protein kinase C eta)
- AAMDC (adipogenesis associated Mth938 domain containing)
- DENND2D (DENN domain containing 2D)
- PARP8 (poly(ADP-ribose) polymerase family member 8)
- TLN1 (talin 1)
- B3GNT2 (UDP-GlcNAc:betaGal beta-1,3-N-acetylglucosaminyltransferase 2)
- PKN1 (protein kinase N1)
- CBX1 (chromobox 1)
- PECR (peroxisomal trans-2-enoyl-CoA reductase)
- PTMS (parathymosin)
- HBB (hemoglobin subunit beta)
- HAUS6 (HAUS augmin like complex subunit 6)
- HBA1 (hemoglobin subunit alpha 1)
- BICRA (BRD4 interacting chromatin remodeling complex associated protein)
- DCUN1D4 (defective in cullin neddylation 1 domain containing 4)
- BAHD1 (bromo adjacent homology domain containing 1)
- UVRAG (UV radiation resistance associated)
- AFAP1 (actin filament associated protein 1)

Decreased expression (23):
- GDF15 (growth differentiation factor 15)
- FABP5 (fatty acid binding protein 5)
- COG7 (component of oligomeric golgi complex 7)
- HAT1 (histone acetyltransferase 1)
- TIMM9 (translocase of inner mitochondrial membrane 9)
- SLC35F2 (solute carrier family 35 member F2)
- PUF60 (poly(U) binding splicing factor 60)
- CRK (CRK proto-oncogene, adaptor protein)
- TSPAN4 (tetraspanin 4)
- DNAJA3 (DnaJ heat shock protein family (Hsp40) member A3)
- CIAPIN1 (cytokine induced apoptosis inhibitor 1)
- MRPS2 (mitochondrial ribosomal protein S2)
- TOMM34 (translocase of outer mitochondrial membrane 34)
- PPP2R3C (protein phosphatase 2 regulatory subunit B''gamma)
- METTL9 (methyltransferase 9, His-X-His N1(pi)-histidine)
- BASP1 (brain abundant membrane attached signal protein 1)
- TSPYL5 (TSPY like 5)
- DCTN5 (dynactin subunit 5)
- NPY5R (neuropeptide Y receptor Y5)
- SERPINB4 (serpin family B member 4)
- ACTR10 (actin related protein 10)
- STUB1 (STIP1 homology and U-box containing protein 1)
- EIF3I (eukaryotic translation initiation factor 3 subunit I)
